Organism: Homo sapiens
Source: Enrichr library LINCS L1000 Chem Pert
Set type: genes differentially expressed after treatment with a drug or compound
Resource: https://clue.io/

Up-regulated or higher (112):
HSPH1 NOS3 DNTTIP2 RPAP1 ZZZ3 TMEM258 AMT AQP1 APOE CARMIL1 PTK2B NOSIP BNC2 MAP3K7CL DICER1 POLD4 HEBP1 HSD17B11 CENPI CACFD1 CLN3 SLC14A2 FAM149B1 CEP97 CENPC
ADH5 DNAI2 CD81 NREP SUB1 IGHM CASKIN2 EPOR ERGIC3 AMZ2 APOC4 HSP90B1 CRY2 EMC7 ALDH3A1 CREB3L1 ZNF586 ADRA1A ZNF839 HOMER2 METTL4 FOXJ2 DDX18 CCDC106 ATG9A
CCR3 HLF LYRM1 EP300 CORO1A BRCA2 CLDN7 DTL CDHR1 PHGDH WASHC3 CAPZA2 CLEC4M FN1 AP1M2 ZZEF1 ALDOB ERLIN1 HLTF ESR1 NOTCH1 SOX11 SMC1A ANO2 BBS4
GAS2 CTR9 ARHGEF3 EML3 CXCR1 C5 CEP135 APOBR CCL25 PHKB IDUA ATP1A1 BICD2 STIMATE ASGR2 ERG CDC40 LOXL1 ANKRD12 CTBP1 HIGD2A EID1 HNRNPH2 FOXC2 ANKMY1
GAPDH PKP3 APOOL HNF4G SYNGR3 ELAVL1 JPT2 NALF2 CYP2A6 MELK ALDH18A1 NFATC3

Down-regulated or lower (44):
- ABCC8 (ATP binding cassette subfamily C member 8)
- ALDH1A2 (aldehyde dehydrogenase 1 family member A2)
- ALPL (alkaline phosphatase, biomineralization associated)
- ASB1 (ankyrin repeat and SOCS box containing 1)
- ASMT (acetylserotonin O-methyltransferase)
- CNOT7 (CCR4-NOT transcription complex subunit 7)
- COPS7B (COP9 signalosome subunit 7B)
- COPS8 (COP9 signalosome subunit 8)
- COPZ1 (coat protein complex I subunit zeta 1)
- COX7A2 (cytochrome c oxidase subunit 7A2)
- CUL5 (cullin 5)
- DAXX (death domain associated protein)
- DTNA (dystrobrevin alpha)
- EGFR (epidermal growth factor receptor)
- HAUS7 (HAUS augmin like complex subunit 7)
- HAVCR1 (hepatitis A virus cellular receptor 1)
- HTR3A (5-hydroxytryptamine receptor 3A)
- IL6ST (interleukin 6 cytokine family signal transducer)
- IMPDH1 (inosine monophosphate dehydrogenase 1)
- IREB2 (iron responsive element binding protein 2)
- ISG20L2 (interferon stimulated exonuclease gene 20 like 2)
- ITIH4 (inter-alpha-trypsin inhibitor heavy chain 4)
- KRT31 (keratin 31)
- LEPR (leptin receptor)
- LMO4 (LIM domain only 4)
- LSM14A (LSM14A mRNA processing body assembly factor)
- MAPKAPK2 (MAPK activated protein kinase 2)
- MTCL1 (microtubule crosslinking factor 1)
- NPM1 (nucleophosmin 1)
- NPM3 (nucleophosmin/nucleoplasmin 3)
- NRAS (NRAS proto-oncogene, GTPase)
- NRF1 (nuclear respiratory factor 1)
- NRIP3 (nuclear receptor interacting protein 3)
- OR7C1 (olfactory receptor family 7 subfamily C member 1)
- PPP1R14D (protein phosphatase 1 regulatory inhibitor subunit 14D)
- PRKG1 (protein kinase cGMP-dependent 1)
- PRUNE1 (prune exopolyphosphatase 1)
- PTPRA (protein tyrosine phosphatase receptor type A)
- RPS16 (ribosomal protein S16)
- SERPINA6 (serpin family A member 6)
- STAT5B (signal transducer and activator of transcription 5B)
- TMEM106C (transmembrane protein 106C)
- TNPO2 (transportin 2)
- ZNF783 (zinc finger protein 783)

Gene list: CPC012 PC3 6H-k784-3187-10.0
